Organism: Homo sapiens
Source: Enrichr library LINCS L1000 Chem Pert
Set type: genes differentially expressed after treatment with a drug or compound
Resource: https://clue.io/

Up-regulated or higher (184):
SLC67A1, PIK3IP1, ETFB, EGFL6, GOLGB1, MDFIC, SLC16A4, UCP2, ZSCAN31, UBXN4, PIK3C2B, FOXO4, NUPR1, CTSA, GSN, IDS, USP9X, ZNF91, LRRC1, AKR1C2, SLC12A2, ABCC1, SULT1A1, IGF1R, SAT1,
FCGRT, GABARAPL1, GATA3, PTN, RARRES1, NQO1, UBE2H, PIK3R3, CCPG1, CTSD, FBLN1, GPC3, GULP1, HMOX1, WDTC1, KIF2C, QPCT, PHF21A, TSKU, PEG10, TFE3, H2AC6, PLXNB2, NR3C1, HBP1,
SLC2A1, VWA5A, SLC11A2, TNS1, CLIC5, CA12, AKR1C1, ATP9A, HSPB8, PLPP3, H2BC12, PBX1, TPD52L1, CLU, GPNMB, AKR1C3, SYNM, CALCOCO1, BBX, ACKR3, AKR1B10, DDR1, MFAP5, MME, FTH1,
GPX2, TXNIP, TFPI, SLC5A3, CEBPA, TTC39A, WDR45, S100A4, G6PD, OAS1, KYNU, CBLB, KRT8, GPC4, EPHX1, KLHL24, PRSS23, QPRT, DAB2, SULT1A2, DEFB1, MSMO1, SPP1, VAV3, C1orf54,
KRT18, IFITM1, TRIM22, KCNJ2, LXN, RBKS, TMT1A, APOD, ABCG2, STOM, IL15, SQSTM1, GOLGA2, CAP2, HLA-DQA1, SLC2A3, SEMA3C, RCN1, NRCAM, AQP1, ERBB3, MYO5C, SYNE2, AGR2, MAF,
SEMA3B, NEBL, DAG1, COL1A2, PBXIP1, GSTM3, LAMB2, SELENOP, BNIP3L, SLC2A10, HEY1, COL21A1, F13A1, CDKN1A, CYFIP2, ITIH5, H1-2, EFNA1, PDIA3, IFI27, P4HTM, RPS4Y1, ULK1, SELENBP1, RASGRP1,
RBP4, PSAP, TUBA1A, DHRS3, GPX3, CELF2, CIAO3, SPATA20, PDCD4, ALDH1A1, ORAI3, IGFBP5, EIF1AY, NOTCH3, UCHL1, RAP1GAP, WIPI1, ACSF2, PLBD1, SULF1, KDM5B, ARL6IP5, HOXA5, CRYAB, YPEL5,
DDX3Y, CALCOCO2, CFD, CSGALNACT1, RHOQ, ABHD4, ERBB2, AHNAK, SYT17

Down-regulated or lower (175):
TMEM109, FJX1, TACC3, AKAP12, NET1, ARHGDIB, PHLDA1, CDK1, THBS1, GAL, PAICS, GINS2, TMEM158, RUVBL1, MRTO4, MT1M, LMNB1, MYBL2, NME1, SLC20A1, RANBP1, SUV39H1, SPRY2, CALD1, MAK16,
EGR1, SERPINE1, CCNA2, CDC25A, HNRNPH1, EREG, MALL, SRSF7, DNAJC9, DKK1, CAD, PSPH, NOP56, SRM, S100A2, RFC3, ENC1, NPM3, PRIM1, RRS1, WDR12, ABCE1, MCM6, HOPX, DUSP6,
MARCKSL1, PBK, NCAPG, DDX21, PLK1, SERPINB2, TIPIN, SEH1L, NXT1, POLR1E, ZNF22, MCM10, MCM3, TPX2, FEN1, TMEM97, KIF20A, CDC6, PARP2, PLAUR, NCBP1, UAP1, F3, POLR1G, LOC100505650,
PDSS1, TRAP1, UPP1, CDK4, OIP5, VRK1, FOXM1, DTL, EIF4EBP1, ZWINT, DUSP5, GRPEL1, CEP55, CKS2, DSCC1, KLK10, CYCS, INHBA, EZH2, MICAL2, SRSF2, PUS7, TRIP13, MAPKAPK3, PCSK1,
NT5E, EXOSC2, LAMP5, C7, PRKCA, GART, DLGAP5, MAD2L1, CLTA, ADISSP, BUB1, PPAT, NOP16, CHGB, SNAP25, FAM216A, EGR3, PPIF, MTHFD1, DCK, LAPTM4B, MELK, KIF14, EMP1, LBR,
ID1, STOML2, BOP1, MAMLD1, SRSF6, TUBB, POLE2, MYC, CD24, MT1E, PAK1IP1, IL1RAP, FOSL1, RRM2, PNP, CSTA, SNAI2, SPC25, FABP5, CCND1, ODC1, GINS1, SIGMAR1, NAV3, LMNB2,
CENPU, SERPINA1, BIRC5, CDKN3, MCM4, MRPL15, PA2G4, SYNCRIP, CCNF, GALNT3, POLE3, NOLC1, UCHL5, DBF4, MEX3D, DKC1, ARHGDIA, KIF18B, TOP2A, PRSS2, BDH1, CDC20, HMGA2, ADRB2, TK1

Gene list: LJP005 MCF10A 24H-radicicol-3.33
